Gene list: EZH2
Species: Homo sapiens
Database: Harmonizome dataset CM4AI KOLF21J CRISPRi Gene Perturbation Atlas
Description: enhancer of zeste 2 polycomb repressive complex 2 subunit. This gene encodes a member of the Polycomb-group (PcG) family. PcG family members form multimeric protein complexes, which are involved in maintaining the transcriptional repressive state of genes over successive cell generations. This protein associates with the embryonic ectoderm development protein, the VAV1 oncoprotein, and the X-linked nuclear protein. This protein may play a role in the hematopoietic and central nervous systems. Multiple alternatively splcied transcript variants encoding distinct isoforms have been identified for this gene. [provided by RefSeq, Feb 2011] (NCBI Entrez Gene Database, 2146)
Set type: gene perturbation
Association: gene-gene perturbation associations by differential expression of gene A following perturbation of gene B
Measurement: gene expression by RNA-seq

Increased expression (353):
PLVAP, OR10A4, CYP4A11, SH2D6, CDKN2B, PAX8, PAX3, PAX6, FETUB, GFAP, NFAM1, MFAP4, PTGFR, ADAMTSL5, OR1L6, PNMA5, FOXA2, PCDHB1, XPNPEP2, SLFN11, STKLD1, CD5, ZACN, RACGAP1, CDH5,
ROBO4, ANKRD22, TRIM10, PDIA2, RAX, PCDHB4, PCDHB6, TMEM217, SFMBT2, OR6J1, FAM161B, RNASE6, BTBD18, TWIST1, ZC2HC1B, PITX2, ANKRD30A, IRX4, BOD1L2, MAGEC3, ZPLD1, PADI1, GREM1, GPAT2, MPP4,
TSHZ1, CRX, MROH6, FABP12, MAGED4, C8orf74, GNG13, S100A7, SPINK13, SPINK14, HBZ, LBX2, DIO3, GRIN2C, CAPS, OR10G3, WEE2, LRTM3, CCDC198, ALPG, NFIX, CES4A, ELFN2, OTOF, RAG2,
MCHR2, VGLL2, CXCL13, FMO2, PDC, TMEM40, RDH8, PLPP4, TAFA3, DUSP29, OR9H1, FAM90A12, CIMAP2, DRC5, CIMIP2C, EPCIP, PNMA6F, LITAFD, NOTCH2NLB, H2BK1, LOC124906010, TMA7B, AKAIN1, CATSPERZ, TTR,
FAM228A, MSX1, SLC22A25, OLAH, MAL, VSX2, PCDHB10, TNFSF13B, MAP1LC3C, OASL, FOXD1, LIPK, EFHB, ERBB4, P2RY8, CXCL14, CXCL16, LEF1, GATA6, NDP, SYT15, TINAG, BEST3, PABPC1L2A, OPN5,
GSC, CDKN2A, CDK5R2, FAM186B, TBX3, RUNX3, RNF113B, RNF157, SLC7A4, AGR2, NACA2, ZFP92, GCOM1, CELA2B, CFAP44, PDCD1, SLC38A3, GPR50, CD27, MKRN3, SCN3B, CARD6, C5AR2, ACKR1, STMND1,
CYTH4, PTGDR, FZD1, LYPD5, PABPN1L, HHATL, AKR1B10, AMIGO1, GAGE10, OR56A3, RGS11, HS6ST3, SOWAHD, SIGLEC15, CLIC5, PDCD1LG2, ANKRD53, ARR3, FCN3, ETNPPL, ARL13A, GABRD, SMIM22, CTAGE15, SPHKAP,
PCDHGB2, SIGLEC11, IFNK, PPP1R27, TEKT1, FAM151A, LAMP5, GJB6, KCNN4, AQP1, TM4SF19, SYTL4, TMEM45B, HGF, SLCO1C1, ACAN, FBXO47, VMO1, C8orf89, ZCCHC12, PTPN7, FCER1G, GAGE13, AGXT2, CLEC4F,
CPA4, MYLK2, TPSB2, PIK3C2G, IGF2, FADS6, TMEM64, DCAF8L2, COX6A2, KCNA2, IGIP, PCDHGA3, AQP10, ITGAM, MT1F, TENM4, EFCAB12, CAPN11, RUNX2, ARHGAP19, GOLGA6L7, TNS1-AS1, CDH11, NFIA, GAP43,
BMPER, RAD23A, KIRREL1, WNT5B, GCK, CACNB4, AUTS2, DOK4, PTPN6, TLCD1, DGKH, AFF3, PCDH11X, MKI67, FAM133A, MYO18B, PABIR3, ITPKB, CKAP2L, KREMEN1, AP2A2, METTL1, TP73, KCNC4, KCNMA1,
ZNF516, STRIP2, TSLIG1, PRKCQ, ATP8A1, TEX11, NTRK1, ANKRD63, GALR3, EPS8, PKHD1L1, CXCL1, SORBS2, TMEM176A, CLDN34, EMX1, PATL1, ABHD6, USH1C, TPGS1, TET2, POLR3K, MT2A, MED11, AP1S2,
ESR1, ALX1, NELL1, RCAN1, CPSF4L, DNAI2, ODAD4, NLRC4, PSMB10, PTPRM, ELOVL2, EDC3, UQCC3, ZNF704, KIAA0825, FARS2, PLS3, POMT2, MT1H, ORAI2, RASGRF2, AMOTL1, ZBTB40, NCAPH2, BMPR1B,
MRPS25, RBBP5, APOM, GLCE, SORBS3, DMXL1, CDC14B, SIDT2, BDNF, STMN2, PTGDS, PGBD4, PFN4, HES6, SCUBE2, NAB2, CTRL, HPCAL4, PEX11A, SYPL2, LEFTY1, ATG4D, NEFL, VAMP3, ZNF266,
CREBZF, H1-0, AOPEP, XRCC2, MBNL3, SDK1, NT5DC3, KIF5B, DYM, FOXJ2, MDH1B, TMEM248, APLP2, COQ2, RSRC1, GADD45G, ZMIZ2, PCSK5, PDE8A, NIPSNAP1, IL7, SKA3, KALRN, SESTD1, CNNM2,
ESRRA, FBXW7, PURA

Decreased expression (148):
FZD7, ADRB2, TEX12, ZNF33A, TTC16, DCAF4L1, FCRL5, KCNMB1, HIPK4, IL21R, WWC1, S100Z, ZNF396, ZNF248, B3GNT7, MRO, SYTL5, CALR3, BEAN1, AXDND1, FBXO15, HID1, GSDMA, GAPDHS, TOGARAM2,
TENT5D, FAM43B, SCRG1, ITGA10, ABCC12, TMEM26, ZNF281, DCP1B, DDIT4, SNRNP70, GID4, PMAIP1, AK4, PPP2CB, SUPT16H, TRIM45, MAN2B2, SLX4IP, STK24, CCDC183, REM2, RUFY3, YTHDC1, SOX4, MMP15,
POP5, SH2D5, SOCS1, ZNF318, TDG, STX6, PRPF38B, FAM219B, CSRNP3, GHRL, C1orf167, OR2AG2, DENND6B, NLRP2, WDR35, CIB1, RASSF2, TMEM237, DNMT3B, RRP36, TCEAL1, TPBG, DHX35, HLTF, NEIL1,
ZNF275, C3orf38, PEX5L, PRRG1, ZFP42, COXFA4, HEY1, SRRM5, NPM1, ACOT6, RASGRP2, RAB1A, ATF7IP2, PPP1R35, DYNLT5, ZC3HC1, ZFP36L2, IMPACT, ST13, CCNK, RASAL2, ATOSB, CFAP69, KAT5, EIF3E,
FNDC3A, SLC25A40, SLC7A11, ADH5, MRPS30, ATP11C, ZNF326, NIPSNAP2, TAS2R20, NCOA2, SYNGR2, PACC1, KPNA5, ENY2, EZH2, RPP40, ERH, ABT1, SRI, RAD23B, AVL9, CLASRP, TRIM14, YOD1, DCUN1D5,
SHLD1, NCK2, MAGED2, CACNA1B, PLCXD1, CELF1, RAN, RAB33B, TCF7L2, PSRC1, SAMD8, NME2, UCP2, HK1, MGST1, YBX1, DLEC1, ZCRB1, VCAN, TNPO1, GTF2A1, SAV1, SRRM2
